# CPC009 HEPG2 6H-BRD-K03829970-10.0

Organism: Homo sapiens
Source: Enrichr library LINCS L1000 Chem Pert
Set type: genes differentially expressed after treatment with a drug or compound
Resource: https://clue.io/

Up-regulated or higher (110):
DNASE2 ITPR1 PHGDH PEBP1 JAG1 WWC2 CEP135 HNRNPA3 ALDH9A1 ADRA1A TMEM97 GABRP MRM2 ATP6V1F NPHS1 FOSL2 ICAM1 MDN1 DLEC1 ALPK1 CHCHD7 IL16 POU3F2 ACSL5 COX7B
ADAMTS7 DLD PHC1 GPRASP3 ASGR1 IVD BBS4 AICDA KDELR2 POGLUT2 ALDH3A1 KCNQ1 TCF12 IGSF3 HAVCR1 FBXO24 RRN3 ICAM2 DAP HTR5A APOE DYNLT3 PTMA NRXN2 ATP6V0A1
EIF1AX CD24 MFNG CTC1 COX7A2 H2BC8 NOX4 FAM174C LMX1B CALU NRCAM PTPRF ETHE1 CLIC4 IQCH ALDOA ECH1 IER3IP1 DNASE1L2 RAB3GAP2 IPO13 ATN1 PATJ MAT2A EPAS1
ARHGAP33 NTRK2 DUSP7 DKFZP434A062 EFCAB11 TFPI NPRL3 CCL17 FN1 CLEC2B ZNF821 KLHDC8A DTNA KLK13 ATP8B2 WASHC4 CYP51A1 IGFBP1 TUBB6 KDM4A IL1R1 IL12A TM9SF1 ETV2 ADCY9
TCP11L1 ZNF862 COCH IGFBP6 MARS1 KRT10 FAM168A RFC5 GJB3 CLEC1B

Down-regulated or lower (86):
AASDHPPT, ACACA, ACHE, ADK, ADRA2C, APEH, APOC4, APOD, AQP1, ARHGAP25, ARIH2, ASGR2, ASH1L, ATG3, ATP1B2, ATP5MJ, ATXN10, BAG4, BCR, BOLA1, BRCA2, BRD7, BTF3P11, CACNA1I, CACNG4,
CACNG5, CAPRIN2, CARMIL1, CDK5R1, CENPC, CHD7, CHRNA5, CIB2, CLDN7, CNDP2, CRBN, CRTC3, CRY2, CTSD, CTTN, CUL9, CYFIP2, DCAF8, DPY19L1, EBF2, ELF5, ELL, EML3, ERVMER34-1, GHRHR,
GINS3, GNPDA1, GPR135, HTT, ICAM3, ISL1, ITGB3BP, JADE2, KCNA6, KIF14, MAGEB2, MBOAT7, MNAT1, NUSAP1, PGRMC1, PKIG, PLA2G15, PLSCR3, PLXNA1, PPP1R14B, PRR15L, PRR7, PRSS23, PTK2B, RAB11B,
RAB11FIP2, RAB27A, SATB1, SFN, SLC38A6, SMNDC1, SOX11, STAT5B, SYNGR3, TCERG1, USP14
